# CRCGN016_MCF10A.WT.HP_24H:M11

Organism: Homo sapiens
Source: Harmonizome dataset Carcinogenome Chemical Perturbation Carcinogenicity Signatures
Set type: small molecule perturbation
Association: gene-small molecule perturbation associations by differential expression of gene following small molecule perturbation
Measurement: gene expression by L1000 assay

dibromomannitol 33.27 um perturbation at 24 h in MCF10A.WT.HP (Carcinogenome)

Increased expression (11):
AGR2, COMP, SSBP2, ACAA1, GATA3, TIAM1, AMDHD2, DHRS2, PPARG, BACE2, TMEM50A

Decreased expression (11):
- HMG20B (high mobility group 20B)
- PUF60 (poly(U) binding splicing factor 60)
- CD58 (CD58 molecule)
- SLC7A5 (solute carrier family 7 member 5)
- NRIP1 (nuclear receptor interacting protein 1)
- GDF15 (growth differentiation factor 15)
- CNDP2 (carnosine dipeptidase 2)
- SCRIB (scribble planar cell polarity protein)
- MFSD12 (major facilitator superfamily domain containing 12)
- MICAL3 (microtubule associated monooxygenase, calponin and LIM domain containing 3)
- PCCB (propionyl-CoA carboxylase subunit beta)
